SLC17A7
Homo sapiens, CM4AI KOLF21J CRISPRi Gene Perturbation Atlas, Harmonizome

Up-regulated genes (258):
AARS1 ABCA10 ABCC3 ADAM18 ADGRA2 ADRB3 AFDN ALDOB ALX1 AMIGO3 ANKRD30B ANKRD33 ANKRD62 APBB1IP APOBEC3A APOBEC3H ARHGEF25 ASAP2 BFSP2 BLK BMP8B BSPH1 BTNL2 C11orf86 C1orf105
C1orf74 C5AR2 C8orf48 CALM3 CARNS1 CCDC197 CCDC69 CCDC9B CCN6 CCR9 CD69 CD79A CDH13 CDH5 CDH9 CEACAM6 CEBPA CER1 CETN2 CFAP184 CFAP47 CFHR3 CFHR4 CIMAP1D CLCA2
CLCF1 CLEC3A CLP1 CNKSR1 COLEC10 CPLX1 CRY1 CSAG1 CTBP2 CTXND1 DDC DEFB135 DHRS9 DIRAS2 DLX2 DNAJC3 DNHD1 DYNAP ECM1 EDDM3A EIF1 EIF3F ENOPH1 EOMES EPCIP
ESR2 FAF2 FAM110A FAM216B FAM237B FCN3 FEV FGF6 FGL1 FITM1 FKBP1C FOXL1 GABBR1 GALNT5 GCSH GDF6 GDF9 GHRH GJA3 GJA4 GJC2 GLRA1 GMCL2 GNAT2 GNRH2
GOLGA7B GOLGA8M GP1BB GPAT2 GPR20 GPR35 GSDMA GYPB HAUS5 HES7 HJV HORMAD2 HSP90B1 IFITM10 IL31RA IL37 INSM1 IZUMO1 KLHL30 KLHL6 KMO KRTAP2-3 LDHC LINS1 LRATD2
LY6L LYG2 MACO1 MAPK11 MC5R MEIKIN MEIOSIN MISP MLXIPL MORC1 MTTP NDUFA13 NEU4 NGB NHERF4 NMBR NONO NOTUM NPAS4 NPIPB4 NR5A1 NT5E NTM NUDT18 NUP98
OR13G1 OR1A1 OR7C1 OSBPL2 OTUD6A OXGR1 P2RY8 PADI6 PATE4 PAX4 PAX6 PAX8 PBDC1 PCDH20 PCDHB6 PCDHGA9 PDCD1LG2 PEAK3 PKP2 PLPBP POTEI POU1F1 PRDM12 PRELP PROC
PRTN3 PRXL2B PSCA PSD2 PTH1R PTPN7 PTPRU RASL10A RAX RBFA RHBDL1 RHCG RHEX RNLS RPL34 RPL4 RPS12 RPS4X RSAD2 S100A14 SELP SERPINB5 SERPINE3 SERTAD2 SGMS1
SKOR2 SLC22A7 SLC30A2 SLC5A4 SLC6A1 SLC6A17 SMCO3 SMIM1 SMIM31 SMPDL3A SOWAHA SOX18 SPATA2L SPINK6 SPOCK2 SPTB SQOR STK32A SYNPO2L SYT15 TAS2R1 TERB1 TEX12 TFF2 THBD
THEMIS THPO TIMM50 TLR7 TMEM132E TMEM229B TMEM86A TMPRSS4 TMX3 TNFRSF13B TNFSF4 TPPP2 TREML1 TRIM7 TRPM3 TSPAN16 TTC9B TTR TUBB8 TXLNB UGT2B15 UPK3A WASF1 WDFY3 WNT11
WNT16 XKRX ZBED6 ZBED8L ZCCHC7 ZNF575 ZNF774 ZXDB
